Gene set: Deracoxib
Species: Homo sapiens
Database: Enrichr library LINCS L1000 Chem Pert Consensus Sigs
Set type: genes differentially expressed after treatment with a drug or compound
Resource: https://maayanlab.cloud/sigcom-lincs/#/Download

Up-regulated or higher (247):
ABCB6 ACKR3 ACP5 ADGRA3 ADGRG6 AEBP1 AKAP7 AMACR AMOTL2 ANXA6 AOC1 APLP2 APOL1 AQP1 ARFGEF2 ARIH1 ASAP1 ASPN ATP6V1B2 AZU1 BAG2 BCL11B BEX1 BGN BTG1
CAVIN3 CBX1 CCDC47 CCDC86 CCN3 CD200 CD93 CDC20 CDCA4 CEP70 CHEK1 CHST2 CHSY1 CLEC11A COL10A1 COL11A1 COL14A1 COL5A2 COL6A2 COMP COXFA4L2 CRY1 CSGALNACT1 CSRP1 CTSB
CTSH CTSZ DACH1 DACT1 DIXDC1 DLK1 DNAJA3 DNASE1L1 DNTT DRAM1 DUSP4 DUSP5 EGLN3 EIF2S3 ELANE ELOVL1 EMP3 ENO2 ENPP2 EOGT ERG ETS1 FADS1 FADS2 FBLN1
FBXL5 FERMT1 FGFR1 FHL1 FLNB FLT1 FOSL1 FOSL2 FRZB FUS FXYD2 G0S2 GALNT14 GANAB GNAI2 GPATCH8 GPI GREB1 GRK5 GSTP1 GSTT1 GTF2H4 HAT1 HEPH HGSNAT
HIRA HLA-B HSPB8 ID1 IGFBP5 IL12RB2 IL13RA2 IL32 IMPA2 INHBA ISCU ISL1 ITFG1 ITGA5 ITGA8 IVNS1ABP KAZN KBTBD11 KCNJ15 KCNJ16 KCNK3 KCNS3 KLF11 KLF7 LAMC2
LCK LGR5 LMNB1 LSM5 LTBP3 LYZ MAPKAPK2 MAPKAPK3 METTL9 MGP MICALL1 MMP12 MPZL2 MSL1 MSL2 MSX1 MTCL1 MYB MYL6B MYO1D NAP1L3 NBL1 NCAM1 NDN NEFH
NETO2 NFE2L1 NFE2L3 NINJ1 NOTCH3 NPY1R NRIP3 OLFM4 PAN2 PARVB PBXIP1 PCP4 PDE4A PDIA3 PDZRN3 PGAM1 PGD PKM PLCG1 PLN PLOD2 PLVAP PNISR POLR1D PPP2R5E
PRDX2 PRKRA PROM1 PRPF19 PRR7 PRTN3 PSAP PTGIS PTPRD RAB23 RAD23A RAD23B RALGDS RAMP3 RANBP2 RAPGEF5 RBPMS RGS5 RHOB RNF128 RTN4 RUFY3 S100A12 S100A8 SDC1
SDC4 SEC63 SEMA4C SERPINB4 SERPINI1 SLC3A1 SLC6A8 SLCO4A1 SMC1A SMCO4 SORD SOWAHC SP3 SPARC SPOCK1 SRC SRPRA SRSF5 STC1 SULF1 SYCP2 TAPBP TBC1D1 TBX3 TCF4
TCTA TIMP3 TKT TLE4 TLK2 TMSB15A TNFAIP6 TNS3 TPD52L2 TSPYL4 TSPYL5 TTC39A TXNDC9 USP7 UXS1 VAT1 VDAC1 VLDLR WDR82 YWHAH ZFP36L2 ZNF22

Down-regulated or lower (247):
STXBP6, PRKACB, FST, ATP6V1D, RAMP1, CPNE1, SERPINA5, MT3, GMFB, CD72, DHRS9, RABGAP1L, CSTA, ASNS, FLRT2, DAAM1, IER5, BLVRB, KLF9, MAMLD1, RASGRP3, TLR7, CLIC5, GMDS, CYB5A,
ARMCX6, DAB2, MAGEA3, HLA-DQA1, LMO4, MYL12B, OXTR, SLC12A2, KRT81, UBL5, PEG10, LXN, PMP22, XPNPEP1, WLS, CYP1A1, CDKN3, TGFB2, CASP4, F3, ADGRG2, TSPAN1, DIPK1A, PDGFRA, PIGF,
CD19, CLDN7, P2RX5, PTN, CAST, ATF3, CRYZ, OSBPL3, ALCAM, TGFBR2, PTGS1, PARVA, CXADR, RTCA, NRP1, RARRES1, MDK, MUC16, PSMD10, SLC34A2, MYOF, MARCKS, CBFB, MORC4, CTSC,
FJX1, CAMK2N1, CD36, TNIK, RNF167, UPK1B, NR2F1, SEMA3A, COPB1, HAMP, MEIS2, ACSL4, MAGEA12, TCL1A, SLC27A2, EHF, PAPSS2, CD79B, BASP1, IFI27, RPS27L, BBOX1, WFDC2, NFATC3, HOXB6,
TENT5A, DOK5, PGAP3, MLF1, SCG5, CYBRD1, RPS4Y1, PERP, C3, IDI1, HLA-DOB, DHRS2, NELL2, TARBP1, PIP4K2A, SPIB, BRINP3, IGFBP2, GABRP, MAGEA6, CDC42SE1, FOLR1, MNAT1, BANK1, RAP2A,
KMO, PON3, CFAP298, VTCN1, GADD45B, HPGD, ASS1, TMT1A, STAP1, CRYBG3, SP140, FOXG1, FCGBP, APOC2, DCXR, DNAJC12, FBN2, SKP1, PCK1, LGALS3, CD59, CDK14, EMX2, WT1, RGS13,
BEX3, SCGB1D2, DYNLT1, FABP5, ITM2A, CLIC4, ADD3, DSP, SNAP23, ITPRID2, TESC, HTRA1, ADORA3, BLNK, APOC1, BET1, ARHGAP29, SPRY2, SCGB2A1, KDM5D, KRT8, SLPI, IGF2BP3, CD48, CETN2,
CHAC1, CIAO2B, KRT15, BPIFA1, DYRK4, AP1S2, PXMP2, ADAM28, GRB7, TEAD1, RGL1, TDO2, ISG15, SCGB2A2, PDZD2, SRPX, ABCD3, HSPA6, KCTD12, NOTCH2NLA, SGCE, COL4A6, SYBU, PPP3CA, CHL1,
HEY1, PAX5, COL4A5, LYPD1, SOX17, PDCD6, ALOX15B, CSRP2, DYNLT3, CGA, P2RY14, ME1, KAT2B, TOB1, NTS, ATP7A, ELF3, CTH, ANXA1, SP100, VSIG4, LHFPL2, TMEM100, COMMD8, OAT,
AADAC, MS4A1, TFPI2, NVL, COMT, KLK7, KLK5, ADH1B, CHMP4A, CLU, UGT2B28, SWAP70, BTG3, IL18, DMD, KRT7, FCGR2B, ATXN1, P4HTM, RFTN1, RPS6KA2, KYNU
